3hr ethinylestradiol
Rattus norvegicus, Enrichr library TG GATES 2020

Set type: genes differentially expressed in rat or human cells and tissues after a compound
Resource: https://toxico.nibiohn.go.jp/english/

Genes (211):
Baiap2l1, Fbxo8, Akap13, Myo10, Ero1a, Tsku, Tiparp, Ncor2, Btg1, Tsc22d1, Trpm8, Zfp518b, Tmem86a, Cdk2ap2, Rnf185, Phlda3, Zfp593, Prkag2, Pdzrn3, Tnfaip8l1, Psat1, Trmt61a, Foxn3, Phgdh, Psd4,
Rarb, Cep44, Mical2, LOC102550354, Etnk2, Ptbp1, Pxdc1, Sds, Id4, Ackr3, Apol9a, Simc1, Vav2, Pcsk6, Dact2, Fabp7, Cldn10, Trim36, Slc16a6, Caprin2, Hdac1, Gadd45a, Ndufaf4, Slc45a3, Fam89a,
Rhebl1, Foxa2, Avpr1a, Abtb3, Tbc1d14, Arrdc2, Cyp2u1, Gpam, Spata13, Isyna1, Dgkd, Xiap, Mknk2, Ddit4, Il1rn, Myc, Nifk, Aqp11, Tfrc, Mup4l1, Net1, Fez2, Got1, Daam1, Angptl4,
Cnn3, Gdf15, Tpst1, Apbb2, Rybp, Cyp26a1, Cgn, Mid1ip1, Raph1, Igfbp1, Fgf21, Fem1b, C11h21orf91, Gadd45g, Ldlr, Bbox1, Ptprs, Triobp, Snapc3, Arhgap6, Rgs3, Gucy1b2, Gas6, Sesn2, Fkbp4,
Atoh8, Sorl1, Fpgs, Ptpn2, Ppm1k, Lifr, Edem1, Lzic, Top3a, Fchsd2, Crybg2, Gorasp2, Klhdc7a, Myo18a, Ctr9, Hivep1, Nolc1, Asap1, Gcnt4, Vps33a, Rnd3, Pdk4, Irgm2, Tmem50b, Igtp,
Orm1, Mdfic, Pkdcc, Gata6, Rb1cc1, Jund, Deptor, Popdc2, Sgpl1, Atg12, Cldn25, Rabgef1, G0s2, Rbp7, Rcbtb1, Nus1, Als2cl, Paqr7, Pfkfb1, Psen2, St6gal1, Eef1e1, Fkbp8, Pgpep1, Exph5,
P4ha2, Rc3h1, Poglut3, Rock1, Cers6, Vegfa, Slc43a1, Utp6, Dtwd2, Mphosph8, Chd1, Kif21a, Adarb1, Ca2, Pctp, Nim1k, Ppp1r12a, ZMIZ1OS1, Sfxn5, Jun, Castor2, Eif1a, Svil, Palmd, Rrp8,
Hes1, Slc41a2, Cpne8, Gck, Ing1, Slco2a1, Scn1b, Nudt4, Gin1, Tppp, Ier2, Mbnl2, Oaf, Rnf141, Sowahc, Trib3, Armc10, Lims2, Tpm4, ZNF638, C5l1, Tmprss2, Rab33b, Cog3, LOC102555400,
Inhba, Nr0b2, Nupr1, Osbpl9, Rtp4, Gpatch4, Utp25, Nr1h4, Jcad, Ceacam1, Pkib
